LIMA1
Homo sapiens, Harmonizome dataset LINCS L1000 CMAP CRISPR Knockout Consensus Signatures

LIM domain and actin binding 1. This gene encodes a cytoskeleton-associated protein that inhibits actin filament depolymerization and cross-links filaments in bundles. It is downregulated in some cancer cell lines. Alternatively spliced transcript variants encoding different isoforms have been described for this gene, and expression of some of the variants maybe independently regulated. [provided by RefSeq, Aug 2011] (NCBI Entrez Gene Database, 51474)

Link: https://ncbi.nlm.nih.gov/gene/51474
Set type: gene perturbation
Association: gene-gene associations by differential expression of gene A following perturbation of gene B
Measurement: gene expression by L1000 assay

Increased expression (250):
OLFM4, NETO2, SMC1A, PRKDC, ANPEP, PRKCA, CCNF, ANXA6, METRN, CDKN1B, RAPSN, TMX4, CDC20, ACAT2, WASHC4, SLC3A1, KANK2, MYBL1, NPEPL1, REG3A, DEGS1, TSPYL5, MATN2, SLC37A4, FASN,
LMNB1, BMP4, SIRT3, ALDH1A2, GPSM2, CCND2, SPRED2, PRDX2, RBBP8, CLEC11A, ZFP36L1, PNMA8A, CD81, TMT1A, IGFBP5, ANP32E, PLAT, HMGB1, REG1B, PTGER3, ZBTB18, FADS1, FXYD2, NES, PLK1,
TBL1X, PHLDA1, LIG1, PRRC2A, PRKAR1A, KCNJ16, PENK, HOXC10, FGFR1, LAMP5, SMTN, LSM5, PCP4, SPRY2, CPSF1, RGS4, DCXR, JADE3, EFNB2, DPEP1, FABP1, NUCKS1, NCAPD3, AGRN, KCTD12,
MAZ, ARMCX1, CXCL12, HNRNPL, GAS1, NID1, G0S2, TGFB1I1, HMGB2, ALDH9A1, REG1A, PNMA2, PRUNE2, LBR, CBX5, CD320, ALDH7A1, TUBA1A, PLIN2, CIT, RRAGA, PTN, GSPT2, FOXM1, CYP1B1,
HAS2, TOP2A, CDC7, HADHA, ICMT, SACS, NHS, LMNB2, SEC23A, PIMREG, GATM, GINS1, PLCB3, TMEM38B, CNN3, ISOC1, ADAMTS3, DEFA6, RPA1, ELOVL2, FAM3C, DHFR, SMARCA4, TUBGCP3, LGALS1,
ADD3, CDCA4, L1TD1, SHCBP1, THY1, FTO, PA2G4, DEFA5, ABCA2, NANOG, GLB1L2, PCCA, CDH2, TRIM28, KIF15, BCHE, INSIG1, SLC2A4RG, HELLS, GTSE1, CIC, LY6E, TECR, DPYD, NEK2,
ASPM, STT3A, KIF20A, G3BP1, HMGB3, NRGN, WASF1, NFIB, CDC42EP4, THAP11, ADGRG6, ANKRD11, MAGED1, TNFSF13B, HNRNPA2B1, SIDT2, SALL2, SORL1, PSIP1, OAT, ZNF329, DACH1, LTBP4, KHK, JAG2,
MXRA8, BAHCC1, H1-0, AKR7A2, DPYSL2, ALDH4A1, ACAA2, TXLNA, USP1, HNRNPA0, ADNP2, ARHGAP19, MCM2, BGN, XPNPEP1, ZNF580, CALR, SALL1, PGAM1, ARID4A, PRKCB, PKM, MTR, TARDBP, NUSAP1,
KIF11, IDH2, PRPF4, ZCCHC24, ARHGEF40, NTS, PBLD, IARS2, GABBR1, ELOVL6, BOP1, PTPRE, PIK3R1, H2AX, MELK, RGS5, ADISSP, NUDT11, PIK3C2B, ISYNA1, OSBPL8, MDC1, NID2, CENPF, CDC25B,
PNKP, SOX12, NSD2, XPO7, RNPS1, DLGAP5, POLE2, VEZF1, AMFR, KIFC1, CKAP2, EIF4E, FCGRT, SNRPA, BEX1, TLE4, ARL6IP1, TRMT5, SUV39H1, GLG1, THBS1, FXYD6, TROAP, KIF4A, C2CD5

Decreased expression (248):
MAP7, SLPI, S100A8, S100A9, S100P, KYNU, PERP, KRT7, TM4SF1, CLEC2B, AKR1C2, KRT17, FXYD3, CXCL8, FABP4, AKR1C3, TACSTD2, AKR1C1, ATF3, RGCC, KRT23, MAGEA3, POLDIP2, ABLIM1, CXADR,
CD55, AQP3, SAT1, SIK1, IFI27, SCGB2A1, PPL, AKR1B10, GPRC5A, RND3, ADM, CEACAM6, LIMCH1, ISG20, KLF4, CP, HSPA1A, CSTA, NUPR1, CCL20, LCN2, TSPAN1, EGR1, S100A7, H2AC6,
ANOS1, LY96, KLF6, FOSB, LTF, PI3, ELL2, CYB5R1, CDKN1A, TPD52L1, TNFSF10, TCIM, S100A14, CTTN, H2BC5, S100A2, CD59, ALOX5AP, ANXA1, SKAP2, ESRP1, PSCA, EFNA1, BIK, ARHGEF3,
VAMP8, SLC1A3, SLC7A11, VSIG4, SCEL, TRIM16, KRT6A, H1-2, PRSS23, HMGCS2, PPP1R15A, SGK1, SERPINB5, PLPP2, PMAIP1, DNAJC12, NNMT, TBC1D8, CADM1, C3, CRYAB, CREM, CITED2, CLDN7, CSTB,
H2BC9, CXCL10, ADAM28, IFI44L, GADD45A, HOPX, H2AC8, HMOX1, JUNB, C1S, TRIM29, SLC6A14, KRT19, H2BC12, TSC22D1, UPK1B, TNFAIP2, ATP6V1C1, ACOT13, CAMK2N1, HSPA6, IFI44, DEPP1, MVP, MYOF,
SPRR3, YIPF5, TMPRSS4, MAFF, FTH1, ID1, NEBL, KLF5, NRN1, RGS10, HSPE1, SERPINA3, DRC9, LAMB3, HSPB1, CARMIL1, ADAM10, DUSP1, HSPB8, TUFT1, MIR22HG, MT1M, SCARB2, TUBA4A, CLDN10,
LUM, MUC5B, NEDD9, GALNT7, RALB, GABRP, C1QA, REEP5, GLRX, SHTN1, VLDLR, TNFAIP3, PTPRM, DHRS9, ABCG1, ANXA2P2, CD14, EPCAM, TPD52, IFNGR1, AIM2, NDUFB5, CCN2, KRT18, LRRC1,
EMP1, IL32, SERPINB2, TOX3, EDN1, FOLR1, MCL1, PDCD6, TMEM45A, EZR, CASP4, TENT5A, EVI2A, AGPS, FHL2, KDELR3, KRT13, CD34, SOSTDC1, NMD3, MRPL18, PODXL, STC1, UFD1, WIPI1,
TFRC, CD52, SOD2, TMEM230, NFKBIA, KRT81, KRT5, ST6GALNAC5, TNNC1, ANXA3, SMPDL3A, VNN1, HPGDS, GAPDH, ZFP36, AMDHD2, INSM1, CLCA4, LINC00623, KRT6B, MYBPC1, CLIC5, CRK, RAB1A, COMMD3,
ITGB6, ATP9A, CLTB, GTF2H1, MALL, LYPD3, DSP, KRT16, STON1, TXN, IKBKE, ANTXR1, SPATS2L, ETHE1, SLC39A8, GCH1, PALLD, POPDC3, RNFT1, FASTKD1, GADD45B, BAG1, DNAJB2
